clozapine-5630
Homo sapiens, Harmonizome dataset CMAP Signatures of Differentially Expressed Genes for Small Molecules

Set type: small molecule perturbation
Association: gene-small molecule associations by differential expression of gene following small molecule perturbation
Measurement: gene expression by microarray

Increased expression (97):
A2M, ABCA1, AIPL1, AKAP6, ANO1, APAF1, ASCL1, ATG10, ATXN2L, C2CD2L, CACNB1, CARTPT, CD53, CD6, CDH6, CDK18, CEP295, CFAP69, CIB2, CKMT2, CLSTN3, CNN1, COL17A1, CSF1, CSNK1G1,
CTIF, CXCR4, CYP1B1, CYTH4, DCTN1, DLGAP4, DPF1, DPY19L1, DUX1, EDNRA, EGFL7, ELK3, ELL, FGFBP1, FPR1, GDPD2, GLYAT, GNAO1, GPSM3, HFE, HOXB5, HR, HTR3A, KCNAB1, KCND3,
KCNMB1, KIF5A, KIR2DL1, KMO, KRT17, LAMP1, LHX2, LILRA6, LLGL1, LOC440895, LOC51145, MC5R, MMP25, MOB3B, MUC5AC, MX2, MYH14, NOVA2, PAX2, PFKFB2, PKD2L2, PLK3, PON1, PON3, POU6F1,
PPP2CB, PSORS1C1, RAP2A, SEMA4G, SKP2, SLC30A3, SPARC, STAC, STXBP5L, TBC1D22B, TPMT, TRIL, TRPM2, ULBP1, USP2, VAV2, VCL, ZBED4, ZNF467, ZNF695, ZNF76, ZZEF1

Decreased expression (99):
ASPSCR1, OTUB2, SAYSD1, FBXW7, CHST10, ZNF34, HOXB2, KIAA0319L, GMPR, DRD1, LOC390998, BTF3P11, VPS39, NRSN2, CTSK, GUSBP3, PADI1, FYCO1, CRLF1, SCN1B, NBEAL2, GFI1, RGS2, PLCB3, PLD2,
B3GNT3, PXN, DEAF1, CCNO, GPR27, TRDMT1, ARPIN, PAIP2B, KATNIP, TRAPPC14, CHML, CCDC134, SSBP3, PDE6B, CRIP1, ZNF701, LLPH, S100A6, S100A9, FRK, PPM1F, LRRC61, CCDC9, PIGN, EFHD2,
DENND2B, SIGIRR, SDC3, SLC67A1-AS, PDE8B, OAS3, SEMA4D, ATAT1, DUSP8, FABP5, TUBA3C, RPL23AP32, PPIP5K1, ABLIM3, MALL, MAP3K14, EVPL, PRR14L, ZNF573, RUNDC3B, ADTRP, CLBA1, CRYBB2P1, OGDH, ALS2CL,
HDAC11, UBTD1, BAHCC1, VAX2, RHOBTB2, PARP16, IKBKE, ARHGEF5, CYP26A1, ZNF8, MPP3, ZBTB48, RNF39, ACADSB, RPL10L, MAB21L4, DMTN, ZMAT5, APOLD1, SMPDL3B, INPP1, PIM2, FAM204A, NALF2
